BA-97-CI76_0.01uM
Homo sapiens, Harmonizome dataset NIBR DRUG-seq U2OS MoA Box Gene Expression Profiles

Dose=0.01uM, [(3R)-1-[2-(1,2-oxazol-3-ylamino)-2-oxoethyl]-1-azoniabicyclo[2.2.2]octan-3-yl] (2R)-2-cyclohexyl-2-hydroxy-2-phenylacetate (Novartis, 42601836)

Link: https://pubchem.ncbi.nlm.nih.gov/compound/42601836
Set type: drug perturbation
Association: gene-drug perturbation associations by differential expression of gene following drug perturbation
Measurement: gene expression by RNA-seq

Increased expression (89):
- TMSB10 (thymosin beta 10)
- UQCRQ (ubiquinol-cytochrome c reductase complex III subunit VII)
- RPS12 (ribosomal protein S12)
- RPL23 (ribosomal protein L23)
- FAU (FAU ubiquitin like and ribosomal protein S30 fusion)
- RPS21 (ribosomal protein S21)
- UBA52 (ubiquitin A-52 residue ribosomal protein fusion product 1)
- RPS27A (ribosomal protein S27a)
- RPS27L (ribosomal protein S27 like)
- RPS17 (ribosomal protein S17)
- UQCR10 (ubiquinol-cytochrome c reductase, complex III subunit X)
- YBX1 (Y-box binding protein 1)
- RPS29 (ribosomal protein S29)
- ANXA1 (annexin A1)
- UQCR11 (ubiquinol-cytochrome c reductase, complex III subunit XI)
- PSME1 (proteasome activator subunit 1)
- RPS23 (ribosomal protein S23)
- XAGE1A (X antigen family member 1A)
- NDUFB6 (NADH:ubiquinone oxidoreductase subunit B6)
- APRT (adenine phosphoribosyltransferase)
- RPL35 (ribosomal protein L35)
- RPL19 (ribosomal protein L19)
- DDTL (D-dopachrome tautomerase like)
- POP5 (POP5 ribonuclease P/MRP subunit)
- TIMM8B (translocase of inner mitochondrial membrane 8 homolog B)
- CHCHD2 (coiled-coil-helix-coiled-coil-helix domain containing 2)
- ATP5F1E (ATP synthase F1 subunit epsilon)
- RPS24 (ribosomal protein S24)
- PSMB1 (proteasome 20S subunit beta 1)
- MORF4L1 (mortality factor 4 like 1)
- RPL22 (ribosomal protein L22)
- NDUFA6 (NADH:ubiquinone oxidoreductase subunit A6)
- CCNB1 (cyclin B1)
- NDUFS5 (NADH:ubiquinone oxidoreductase subunit S5)
- RPLP2 (ribosomal protein lateral stalk subunit P2)
- MYL6 (myosin light chain 6)
- DUT (deoxyuridine triphosphatase)
- BTN3A3 (butyrophilin subfamily 3 member A3)
- LSM7 (LSM7 homolog, U6 small nuclear RNA and mRNA degradation associated)
- REXO2 (RNA exonuclease 2)
- PTTG1 (PTTG1 regulator of sister chromatid separation, securin)
- TUBA1B (tubulin alpha 1b)
- POMP (proteasome maturation protein)
- UBL5 (ubiquitin like 5)
- RPS3A (ribosomal protein S3A)
- TXNDC17 (thioredoxin domain containing 17)
- CCT2 (chaperonin containing TCP1 subunit 2)
- RPL38 (ribosomal protein L38)
- SRP14 (signal recognition particle 14)
- HHATL (hedgehog acyltransferase like)
- PCNA (proliferating cell nuclear antigen)
- NME1 (NME/NM23 nucleoside diphosphate kinase 1)
- MYL12B (myosin light chain 12B)
- RPS8 (ribosomal protein S8)
- CALM2 (calmodulin 2)
- RBM8A (RNA binding motif protein 8A)
- RPL27A (ribosomal protein L27a)
- COX6C (cytochrome c oxidase subunit 6C)
- NDUFB7 (NADH:ubiquinone oxidoreductase subunit B7)
- PAGE2B (PAGE family member 2B)
- C19orf33 (chromosome 19 open reading frame 33)
- PFDN5 (prefoldin subunit 5)
- UPP1 (uridine phosphorylase 1)
- COX5B (cytochrome c oxidase subunit 5B)
- RPL35A (ribosomal protein L35a)
- TMEM256 (transmembrane protein 256)
- PAPLN (papilin, proteoglycan like sulfated glycoprotein)
- PSMB3 (proteasome 20S subunit beta 3)
- PSMG2 (proteasome assembly chaperone 2)
- POLR2G (RNA polymerase II subunit G)
- RPS13 (ribosomal protein S13)
- SOD1 (superoxide dismutase 1)
- ATP6V0B (ATPase H+ transporting V0 subunit b)
- RPL39 (ribosomal protein L39)
- CD63 (CD63 molecule)
- RPL36AL (ribosomal protein L36a like)
- BEST1 (bestrophin 1)
- DYNLL1 (dynein light chain LC8-type 1)
- PSMA3 (proteasome 20S subunit alpha 3)
- RNF181 (ring finger protein 181)
- RPL9 (ribosomal protein L9)
- COX7C (cytochrome c oxidase subunit 7C)
- DNAJA1 (DnaJ heat shock protein family (Hsp40) member A1)
- RPL31 (ribosomal protein L31)
- ANXA2 (annexin A2)
- ZNF90 (zinc finger protein 90)
- UBC (ubiquitin C)
- LRRC47 (leucine rich repeat containing 47)
- RPS15A (ribosomal protein S15a)

Decreased expression (47):
TYRO3, ATN1, PKM, CYB5R3, TNFRSF1A, LRPAP1, CLPTM1, DUSP18, PPM1G, CALB2, ATP6V0C, ABCB9, TMED9, TSPAN4, MARCKSL1, VPS72, PYCR2, TLN1, FKBP4, SDF4, TNPO3, PMEPA1, WDR13, KPNB1, CHD4,
ST3GAL1, SF3B4, TK1, UBL4A, EEF2, MTCH1, ACO2, MBOAT7, FSCN1, SF3B3, KCNG1, BRD9, NEURL1B, INTS5, STRN4, NINJ1, RAB43, NPIPA2, LASP1, RHBDD2, SF1, ATXN2
